Phenoxybenzamine
Homo sapiens, Enrichr library LINCS L1000 Chem Pert Consensus Sigs

Set type: genes differentially expressed after treatment with a drug or compound
Resource: https://maayanlab.cloud/sigcom-lincs/#/Download

Up-regulated or higher (248):
COMT, MUC5B, CHI3L1, NQO1, MT1E, GTF3A, CDK2AP2, RHOB, PPDPF, AKR1B1, HERPUD1, ATP2B1, RPA3, TGIF1, WIF1, QDPR, FEZ2, ZNF586, ADA2, LIMS1, RANBP1, RCAN1, CNOT3, PCSK1, FOLR1,
TRIM22, TRPS1, KRT5, EEF1A2, PAX5, RDX, PPA1, CGA, INA, ACAA2, CAPZA2, DOK5, SAP30, CSTB, MMP1, RPRD1A, SERPINE1, RPS27L, COPS2, SNX13, ETHE1, RRAS2, PDE4A, EIF1AY, FTH1,
METTL5, ZCCHC2, CHGB, GPX4, ARPP19, SPR, MME, SLC2A3, IPO13, ACAN, CLDN10, UROS, HMOX1, IER5, MDK, SPOCK1, MAMLD1, TRIP13, FABP5, PDE4B, MZT2A, OSBPL10, TBC1D9, BTG3, CDC42SE1,
DMBT1, LAP3, TNNC1, RGS10, BCAT1, KLHL24, CHN1, DNAJB9, HMGA1, HSPA8, IDO1, HK2, GADD45B, NTS, NME4, TYMP, FKBP5, TRIB2, SDC2, UGT8, CTSZ, NRCAM, MMADHC, RSL24D1, COL2A1,
NFU1, GSTK1, SF3A2, CYBA, CASP2, TNFAIP6, SLC34A2, SLC25A1, PTPN2, NEBL, SLC2A5, AK5, PCNA, TNFRSF11B, CAST, EIF4EBP1, CD52, SECTM1, CRYAB, PEPD, SSB, ENPP2, SCGB2A1, PKP1, EIF2S3,
PKM, RNF24, E2F2, YWHAE, PPP1R3C, LTF, OPHN1, C1GALT1, IFRD2, LOX, NTRK2, ANK3, AP1S2, CEMIP, PRODH, KCNN4, BHMT, S100A9, GSTP1, FGF2, OLFM1, PLPBP, MT1G, PCSK1N, FXYD5,
IFRD1, ADM, PARVB, CD44, P2RX5, SERPINA1, BZW2, MMP3, LMBRD1, COL4A3, GNAI2, CD79A, RBP4, BCL3, ARMCX2, HAT1, AIM2, C4BPA, SH3BGRL3, WSB1, NDNF, WNT5A, EVI2A, TF, DSG3,
SLC11A1, ASRGL1, VRK2, GRB7, AKR1C2, CHMP4A, SAT1, NDRG1, POPDC3, PRB3, POLR2I, DNAJB4, MT2A, PCGF1, STEAP3, PRSS21, GPNMB, MRPL40, ABCC1, POSTN, HDDC2, MAP2K6, TNC, MET, PTP4A1,
CRIP1, TFAP2A, GTPBP8, NAV2, AKR1C1, GSTO1, KRT17, TGFB1, RPS4Y1, GRIA2, TXNDC9, HDAC9, PLSCR3, CXCL14, ZNF638, VPREB3, SEZ6L2, CDKN1A, STUB1, CYTIP, DPYD, PTPN4, SUMO3, RENBP, TALDO1,
R3HDM4, CARMIL1, SLC7A11, AKR1C3, CD38, DRAM1, TAF10, NNMT, SPHK1, ANPEP, CREB3L2, HOXD1, ANXA1, CXCL13, IPO7, L1CAM, PIGP, EIF4G1, HSPD1, ISG20, PTPRM, LY6E, SLC6A8

Down-regulated or lower (247):
PLCE1 DTX4 NUP85 DPYSL3 CORO1A ERG28 STAR OGN DCN TCF21 ERBB3 INPP5A CEACAM5 ADH1B PHLDA1 GATA6 TRPM4 MARCKS CD302 HMGCS1 INAVA IGFBP4 DHCR7 TTC39A MARCKSL1
SLC23A2 GNA11 SLC24A3 CCNL2 SPINK1 ZCCHC24 LAMP5 OLFM4 MTMR1 TSPAN8 PDGFD DCHS1 HMGCS2 DLG5 SCNN1A KCTD5 PCSK5 CLDN1 MAGED2 KANK2 GABRE ACAD8 RGS5 PNMA1 ARHGEF40
LRRC17 EFNB2 PLAT IGFBP2 APOD ACTG2 TFF3 PLAC8 HOPX SQLE SH3BGRL PBXIP1 ADRA2A RACGAP1 PCCA LHFPL6 TM4SF4 JCHAIN LIPG ZFPM2 DNAJA3 IGF1 ATP2B4 CLDND1 HEPH
SRPX PTGER4 CEACAM6 BCHE EGR2 COL14A1 TARDBP RNASE1 TNS1 C7 TES MSMO1 ZSCAN31 SOX11 DUOX2 MLPH AGR2 TM7SF2 ANKS1A DACH1 NRIP1 TIMP3 GNG12 CILP PXDN
EMILIN1 CYP3A5 HSD17B6 LAPTM4B CLINT1 ANXA6 SMTN AOC3 F2RL1 BSPRY NBL1 FUS ADGRG6 BEX3 IFI27 SPON1 EGR3 OSR2 ARGLU1 FABP4 KRT1 DES NAV3 LCN2 TCN1
PDGFRL GPX3 ASPN SERINC5 CNN1 AREG TFAP2C NETO2 ANXA3 SIDT2 PLN MATN2 PURA IMPA1 CTSG PCP4 CCNB1 WNT4 TUBB2A HPGD MFAP4 NUSAP1 SORBS1 ARG1 DUSP5
MCOLN1 TSPYL5 GPX2 RRP12 TMEM255A FZD7 ARHGDIB CSRP1 NID1 FLG TIPARP MS4A3 PCCB CANT1 COL4A5 PLXNC1 FNBP1 RNF43 SPAG1 GREB1 COL10A1 GAS6 TJP2 MICAL2 TFF1
MYB RCOR1 MFAP5 CCDC47 MMRN1 TUBGCP3 CHD9 SPARCL1 BAD AMIGO2 AR NXF3 MTMR11 RNF144A ITGB5 PKP2 KLK11 GEM KRT18 NSDHL WLS APMAP GOLM1 SLC25A14 GBP1
CHSY1 NCAM1 ADH1C SFRP4 TBC1D4 PPARG LAMC1 REEP1 MEIS2 ID4 UGT2B15 PLAAT3 GSTM3 PLXDC1 SPARC SUCO POF1B CCL5 PLPP1 LLGL2 SERPINB2 RAD23B ISLR CORIN WT1
PRSS3 LMOD1 GOLGA8H ACTN1 SORL1 COL4A6 F2R PDLIM2 NCKAP1L NID2 ADO RBP1 BST2 DDOST LEF1 MEIS1 TIE1 KIF20A PRPF19 DSG1 PEG3 CSF2RB
